Organism: Homo sapiens
Source: Enrichr library RummaGEO DrugPerturbations 2025
Set type: genes differentially expressed after treatment with a drug or compound
Resource: https://rummageo.com/

Up-regulated or higher (643):
AARS1, ABCA2, ABCB1, ABHD4, ABR, ABRAXAS1, ABTB1, ACCS, ADAM10, ADAM19, ADAM28, ADAMTS10, ADCY6, ADGRA3, ADGRL3, AFDN, AGO4, AKAP3, AKAP7, AKT3, ALDH1A1, ALDH7A1, ANKRD27, ANXA2, ANXA2R,
APBB3, APLP2, APOC2, APOL6, ARHGAP9, ARHGEF11, ARHGEF12, ARHGEF3, ARHGEF6, ARL6, ARMCX2, ARMCX4, ARPP21, ARRDC3, ASAH1, ASAH2, ASAH2B, ASAP2, ATL3, ATP2B1, ATP6V0E2, ATPAF1, ATRNL1, ATXN1, AUTS2,
B3GNT5, BAX, BCAS4, BCAT1, BCL2, BCL7A, BEX2, BEX4, BHLHE41, BICC1, BMAL1, BMF, BMP4, BNIP3L, BRD3, BRK1, BST2, BTBD6, C11orf21, C16orf54, C1orf115, C5, C5orf63, C6orf58, C8orf82,
CACNA2D4, CACNB4, CADPS2, CALCOCO2, CALHM2, CALHM6, CASP1, CBX1, CCDC50, CCDC69, CCDC88B, CCDC92, CCNA1, CCPG1, CD109, CD151, CD37, CD44, CD59, CD72, CD93, CD96, CD99, CDK14, CDK19,
CDKN2A, CDKN2C, CEBPA, CELF2, CERK, CFH, CGAS, CHMP1B, CHPF, CHPT1, CIB2, CLCN3, CLCN4, CLEC11A, CLEC9A, CLIC4, CLMN, CNKSR3, CNNM1, COCH, COMT, COPS7A, COTL1, COXFA4L2, CPEB2,
CPNE8, CREB3L2, CREB3L4, CRTAC1, CSNK1G2, CXXC5, CYFIP1, CYTH1, CYTIP, DAPP1, DCAF8, DCLRE1C, DDAH2, DENND5A, DHCR24, DHRS7, DICER1, DLST, DNAJB6, DNAJC1, DNAJC4, DNM1, DOCK1, DPP10, DPT,
DPYSL3, DSE, DTNA, DTNB, DUSP22, EDIL3, EEF1D, EEPD1, ELAPOR2, ELOF1, ELOVL6, ELP3, EMB, EMILIN1, EML5, ENGASE, ENKD1, ENPP4, EPB41L2, EPHB6, ERBB2, ERFE, ERMN, ERP29, ESYT2,
ETNK1, ETNK2, ETS2, EVA1B, EVI2A, EVI2B, EZH1, FADS2, FAM111A, FAM3C, FAM53B, FAM78A, FAM8A1, FBN2, FBXL7, FBXO11, FBXO21, FBXO25, FBXO39, FCGRT, FGD2, FGD3, FGF9, FGFBP2, FMNL2,
FMOD, FNBP1L, FOCAD, FOSL2, FOXA1, FOXO3, FRAT2, FRMD4B, FSCN1, FURIN, FYN, FZD1, FZD8, GAB2, GALNTL6, GARRE1, GAS1, GGH, GJD3, GLG1, GLT8D1, GLUL, GLYR1, GNAI1, GNAQ,
GOLGA7, GOLM1, GOLM2, GOLT1A, GPCPD1, GPD2, GPR150, GPRC5C, GRB10, GREM1, GRPEL2, GSC, GSN, GSPT2, GSTP1, GYPC, H2BC9, HBP1, HCLS1, HGSNAT, HLX, HMCES, HNF4G, HNRNPLL, HOOK3,
HOXA10, HOXA3, HOXA7, HOXA9, HOXD13, HPGD, HS6ST2, HSD17B11, HSD17B12, HSH2D, HSPB7, HTR1F, HTRA3, HVCN1, IFT172, IGF1R, ING4, INSM1, IQCJ-SCHIP1, IRAG2, IRF7, IRF8, ISL2, ITGB7, ITM2C,
JMJD1C, JPH1, KCNA5, KCNG1, KCNK5, KCNMB3, KHDRBS3, KIAA1614, KIF13A, KIFC3, KIRREL1, KLHL13, KLHL14, KLHL24, KLHL9, KLRC3, KLRC4-KLRK1, KLRF2, KLRK1, KRCC1, LAMP5, LCP2, LEPROT, LEPROTL1, LETMD1,
LGALS1, LGALS12, LGALS9, LIPC, LITAF, LMO4, LNX1, LPIN1, LPP, LRATD2, LRIF1, LRIG3, LRP12, LRP3, LRP5, LRRFIP2, LTBP1, LTK, MAFG, MAGEF1, MAP2K1, MAP3K1, MAP3K21, MAP3K5, MAP4K3,
MARCKS, MB21D2, MBNL1, MBOAT2, MCRIP1, MCUB, MDFIC, MED13L, MEF2C, MEIS1, MELTF, MFAP3L, MGME1, MID2, MINDY2, MINPP1, MLC1, MMAB, MMP1, MMP11, MMP14, MMP16, MNMIP1, MOB3A, MOB3B,
MPP3, MPZ, MRC2, MRE11, MSH2, MSH6, MTAP, MTMR12, MXD4, MYO1E, MYO1F, MYO6, MYRIP, NAP1L5, NARS2, NCAPG, NCKAP5, NCOR2, NDRG1, NECTIN1, NECTIN3, NELL2, NEO1, NETO2, NFATC2,
NKX3-1, NKX6-1, NMNAT1, NOG, NOP53, NRROS, NUDT12, NUP62CL, OGFRL1, P2RX1, P2RY1, PABPC1, PALM2AKAP2, PARP15, PARVG, PAWR, PAX9, PBDC1, PBX3, PCDHGA5, PCDHGC3, PCK2, PCMTD1, PCNT, PCNX2,
PCSK6, PCTP, PCYOX1L, PDCD4, PDE3B, PDE6B, PDE7A, PDGFD, PDGFRB, PDXDC1, PEG10, PFKFB3, PGBD2, PITPNC1, PJA2, PKIA, PLA2G6, PLAAT4, PLEKHG3, PLEKHH3, PLGLB2, PLIN2, PLSCR4, PLXDC2, PLXNA1,
PLXNB1, PLXNB2, PON2, POPDC1, PPIC, PPP2R5C, PRKACB, PRKCE, PRKD2, PROS1, PRPS2, PRRG4, PRSS12, PRSS57, PSAT1, PTGER4, PTGS2, PTPN13, PTPN6, PTPRR, PTTG1IP, QARS1, QKI, QPRT, RAB32,
RAB34, RAB9B, RADX, RAP1GAP2, RAP2B, RASAL2, RASGRP1, RB1CC1, RBM12B, RCC1L, REEP3, RFFL, RGPD2, RHOQ, RICTOR, RIPOR2, RNASET2, RNF11, RNF130, RNF14, RNF144A, RNF220, RNF24, RPL21, RPL5,
RPS6KA2, RPSA2, RTL3, RTL8A, RTN3, S100A10, S100PBP, SAMHD1, SARAF, SATB1, SCARB2, SCML4, SCPEP1, SDCBP, SEL1L3, SEMA3A, SEPSECS, SEPTIN1, SEPTIN11, SERINC1, SERINC3, SERINC5, SERPINB8, SERPINI2, SESN1,
SFTPA2, SFXN1, SH3PXD2A, SH3YL1, SHANK1, SHROOM1, SHTN1, SIGMAR1, SLAMF1, SLC12A7, SLC16A2, SLC16A3, SLC16A9, SLC25A6, SLC26A2, SLC29A3, SLC2A6, SLC35E2B, SLC41A3, SLC44A1, SLC66A1, SLC7A11, SLC7A3, SLC7A8, SLIT2,
SLITRK4, SMAP1, SMPDL3A, SNRPN, SNX10, SNX18, SNX22, SNX30, SNX7, SOCS6, SOX11, SPART, SPATA20, SPTLC2, SQSTM1, STIM1, STK10, STOX2, STX17, STX7, SUCLG2, SYNJ2BP, SYT1, TAPT1, TARS3,
TASL, TAX1BP3, TBC1D1, TBC1D14, TBC1D31, TBC1D8, TBC1D9, TBX18, TBXAS1, TCEAL4, TCF12, TCF24, TCF7, TCTN1, TEAD3, TEC, TECPR2, TEX30, TFAP2A, THBS3, THEMIS2, TIGD2, TLCD5, TLE3, TLR9,
TMEM185A, TMSB15B, TNFRSF13C, TOR4A, TPBG, TPM4, TRAPPC2, TRIB2, TRIM4, TRIM72, TRIO, TRO, TSC22D1, TSG101, TSLP, TSPAN5, TSPO, TSPYL4, TTBK2, TTC14, TTC9, TTLL7, TUBG2, UBA7, UBE2D2,
URAD, USP53, VAMP8, VCAN, VEGFC, VEPH1, VPS25, VPS26B, WAPL, WARS1, WASF3, WDR49, WLS, XNDC1N, XPOT, YAP1, YPEL1, YPEL2, YPEL3, YTHDF3, ZC2HC1A, ZDHHC12, ZDHHC21, ZFAND5, ZNF112,
ZNF239, ZNF275, ZNF292, ZNF311, ZNF32, ZNF322, ZNF35, ZNF486, ZNF517, ZNF697, ZNF701, ZNF711, ZNF771, ZNF804A, ZNF84, ZNF862, ZSWIM6, ZYX

Down-regulated or lower (1530):
SPTY2D1, ACTN1, RRP1B, SOX18, PHF21B, USP7, ATP6V1A, LIMK2, HRK, CRYBG2, MCAM, TSPAN15, RADIL, CAAP1, NUP93, CORIN, MAK16, CDC42BPA, TMEM273, IQSEC1, MRM1, GMPS, RFTN1, PHB1, MZT1,
DHX37, IPCEF1, RITA1, DIPK1A, ATG101, GPATCH4, SEC14L2, MAPKAPK2, PAICS, ICAM5, RP1L1, CCT6A, PUS3, ZHX1, MRPL23, CPSF7, MAEA, SLC25A15, FEM1B, KDELR2, PPFIA4, SH2D3A, CLEC20A, EML6, FOXO1,
MRPL41, PITPNM2, PMS2, KCTD20, RCAN1, PLEKHA2, MAPK8IP3, CRELD2, PIP5K1A, UBE2C, MEGF6, UTRN, FAM162A, NOMO3, POLR2D, BACH2, MALSU1, AOC2, ITGA5, MRPL20, MTMR6, PRKCI, SURF6, PPP6C, CLINT1,
ANAPC5, WDR7, LYPLA2, FABP5, MTMR4, SF3B2, TPP2, ETV6, ABCG2, MPHOSPH8, BAG1, MT1X, PRPS1L1, MYC, ABCD3, RPL22L1, EXTL2, CDC25A, NVL, CBFB, LDHB, TRAP1, PCCB, DPM2, PSME3,
PNMA3, EXOC8, AOC3, MAD1L1, ANLN, SSR1, MDFI, TSPAN8, CYCS, PGAM5, DDX39B, MBD4, DDX3Y, BCAR3, BICDL1, TACC3, TRMT6, UBFD1, SPINT1, TRIP12, THOC6, SRRT, CACYBP, PSMA1, GSTM2,
DHX15, TBXA2R, AMN, PCGF1, CPM, ENDOD1, CHRDL1, CSTF1, MAPRE1, GTF3C2, FCHSD2, COPS7B, EHD4, RIOK1, DCAF1, UCMA, SBDS, ZNF778, TEAD4, LRP8, RRP9, HAUS8, TIGAR, PTRH2, EAF1,
COX14, UBE2Q1, SLC25A37, AK4, ATP6V1C1, LIG4, NOL3, DRAP1, BUD23, MCM6, DOCK9, OBI1, CWF19L1, PCNA, CDC6, TNK2, NR3C1, DLAT, BPNT1, UXS1, SLC9A7, CD84, BRSK1, AGO3, MCM3,
SLC39A7, WDR62, SLC25A21, TDG, GRTP1, CDK5, MCM8, C9orf78, LARS2, RUMY2, MYH10, MATCAP1, UBE2J1, LDLRAD3, IPO13, RAB21, CHFR, OSBPL3, OBSCN, CFAP410, POLGARF, ABHD13, PSMD13, MRPS34, IFT25,
ELFN2, PLS1, KBTBD2, NFIA, AP5Z1, DUSP6, NDUFB6, TFDP2, L3MBTL2, ZNRD2, TPMT, NNT, RUFY1, NHP2, UQCC5, VPS41, PHF8, COBL, ZNF121, RBM12, MCCC2, RNF216, HIVEP1, PIK3R4, WWC3,
ARHGEF7, TPM3, AGAP1, WDR43, CLPB, NUFIP2, TYMS, SRRD, MSI2, GET4, CCT7, UNC13B, NRDC, PRKAR1B, CTC1, MAPK13, SDHB, CEP164, NKD2, ZMYND19, SLC31A1, NSDHL, VPREB3, MACROD1, CCDC117,
CALM3, SPTBN1, PES1, PRR3, UNC13D, CRYBA4, WDR3, SNRPF, KLHDC4, KTI12, DDX47, PSMD12, DYRK4, EVL, TEF, L2HGDH, FER, DDN, ANXA6, CTPS1, DBH, PRKCA, NUP107, APOBEC3D, UQCRFS1,
TOMM6, VAV3, PRPF31, NXN, LRRC37A2, GARS1, DENND4A, HNRNPA2B1, CCT3, UTP25, IL1B, CSE1L, PRDX3, EML2, WDR90, ANTKMT, FAM234B, OAS3, FSD1, NOP16, WDR46, PRDX1, DNAJC12, NUDT15, ROCK2,
HNRNPM, RAG1, GPHN, CDK2, ATP6V1F, ARTN, ADGRE1, NDUFV1, PARP2, PPP6R1, ST8SIA4, PTGES3, PCDH10, DDX56, MTCL1, ZMYM2, RBM19, ALOX5, TGDS, MRPL44, PPP2R1B, SKA3, NUDC, HRNR, CLUH,
LAMC3, NHSL1, ASCC3, HMGXB4, NRTN, PARPBP, SIX5, FGL2, TGFBR3, CT45A5, AKAP8, CDK8, ADNP2, OGFOD1, GTF2H4, FARSA, EPAS1, MTCH2, MYCBP, SEMA4D, MRPS9, TXNL4A, PWP2, TNS1, USP32,
GMCL1, VDAC1, NDUFAF7, TNFAIP3, PUS7, ISOC1, ATAD5, PPP4R3A, MSTO1, PPM1G, ACBD7, DAXX, GON4L, LGALS8, SYNE3, PLCL2, PTPN11, EXOSC4, PPHLN1, HECTD3, NDC1, PPA2, DDR1, CINP, PSMC5,
S100A1, TLR4, G3BP1, PRPF19, LRRC26, GTPBP4, PMEPA1, DDX42, HIP1R, ARL16, B4GALT1, LRR1, OAS2, LSM12, MTPAP, UTP14A, GART, RASA4, ANXA4, RMDN3, FUBP3, TLL2, COX19, ECI2, DAGLB,
POLR3E, WFS1, PTPMT1, CROT, CDV3, RFC3, ARHGEF25, NOM1, OSR2, MRPS24, MYB, NOL10, AGPAT3, SRRM1, LRRC59, RRAGD, IL23R, PRKCZ, ATF7IP2, HSPE1, EMC10, ST3GAL5, USP36, DDX24, EARS2,
CKS2, SEC23B, MTFP1, FDXR, UHMK1, ERMP1, MRPL42, TTI2, VMA12, GID8, OPA3, SLC29A1, FOXRED1, HAP1, LDHA, PNPO, MICOS10, GNA13, ODF2, TUFM, NUDCD3, CRIM1, TRUB2, MISP, ZNF584,
PPM1E, ASS1, LNX1, MRPL16, PSMD1, SYK, SGTA, WDCP, LUC7L2, DDX46, SLC25A4, USP5, UTP23, ITGB1BP1, KCNJ12, KBTBD6, PDGFA, SNX19, DDIAS, POLR1A, TPST2, HSBP1L1, ZNF783, FARSB, TCF7L2,
SEC61G, NFS1, AIMP2, GPD1L, RPS26, RIMKLA, HEATR3, EFTUD2, PRSS8, CASP7, ABCF2-H2BK1, UTP15, KDM1B, CCDC124, SRBD1, NT5C3A, AARSD1, UCHL3, TRIAP1, KIF20B, SAFB2, RBM28, WDR41, XRCC6, TRPV2,
ELP5, RFPL4A, HSD17B4, BEND3, DHX38, RBM17, SF3A3, PRMT5, HS3ST3B1, EBNA1BP2, UBE2E2, CELSR3, SPPL2A, TUBB2A, KLHL8, LIPJ, MRPL32, XPR1, STK24, MANF, SERBP1, TFB2M, SRSF9, NUP43, LRIG1,
ALDH5A1, CUL4A, NUP205, TRAF3IP2, AP5S1, TSR1, STK39, WDR82, U2SURP, ZNF329, SLC2A5, URB2, B4GALT5, EVC2, TRIM37, CPT1A, MRPS15, TBL1X, ASL, BLMH, RAB7A, MEX3A, NAA10, SMOC2, TIMCC,
GRAMD1B, TLE4, DPEP1, MIOS, LEO1, METAP2, PPP2R3B, GPS2, DDX41, CYBRD1, ACOT7, HEXIM1, SEH1L, NRN1, LMTK3, NR6A1, KCNN4, NAT8, RANGAP1, DYRK3, SLBP, NFATC4, ROCK1, LMBR1, CCNE1,
FKBP11, ELAC2, EIF2S1, LGR5, NAA15, TMEM54, BLNK, BLOC1S2, ACADVL, ANOS1, SAP18, DGKA, KBTBD11, SOCS2, BZW2, POLA2, GALNT10, RPL36AL, KCNK6, PLCH1, GPR160, OSBP, LSG1, ANAPC1, RAPGEF3,
NME1-NME2, RASAL1, MED28, HPS4, NKAIN4, RAP1GDS1, NT5C3B, PPRC1, HUS1, GOSR1, ATP1B3, PTGDR, HSF4, CDK13, TAF5L, LARP4B, DIAPH3, THPO, PAK1IP1, DENND5B, ANKRD10, SORL1, AP1S3, MAGOHB, PPIA,
PTCD3, FIGNL1, CRYBG1, ERCC5, TUBGCP3, METTL3, PRDM10, CPOX, SENP3, LDHD, ATP5MC1, RAB29, KBTBD8, METTL13, MT1H, AFG2B, RSU1, NOP2, DIPK2A, KCND1, CCP110, MACROH2A1, CDR2, CDC45, RGS19,
MPP7, TTF2, YWHAG, HLA-DRB4, CDCA8, FBXO22, RINT1, SYNJ1, ADGRG5, IFI44, EME2, CLASP1, CD24, APOL3, NUFIP1, TOP2B, TYW3, HSPA5, PA2G4, SEC13, PNO1, PCID2, TACR1, NSFL1C, SLC48A1,
SMAD6, E2F1, PINX1, METTL16, TSFM, RPS4Y2, NOL12, GSPT1, MCM10, CXCR4, CHAF1A, PHACTR3, CCNB3, ZNF608, CCDC137, EPHB4, CPAMD8, POLD2, PPY, LARP4, NID1, CLK3, PSMC4, DCT, CCDC187,
ARHGAP24, ZNF426, NAA50, PLAA, PLCB1, KLHL33, HYCC2, VKORC1L1, NUP42, DTX1, BRMS1L, TIFA, DDX39A, SRPK1, PURB, PGK1, PLEKHG4B, ADARB2, PTPN7, SPRYD7, IBA57, TCL1A, LRRC8E, SLC16A1, ENOSF1,
TACC1, LRRC3, SMAD7, ANKFN1, ZFPM1, LDLRAD4, RAB30, DOP1B, ZNHIT6, HAGHL, CSF2RB, TBP, BFSP1, DDX19A, FKBP1A, ZFAND2A, ZNF263, SCARF1, TMEM131L, STK17B, PSMD11, GNL3L, DPH2, IGLL1, MYO10,
GFOD1, EXOSC1, GZMK, DIS3, IPO8, NXT1, RIMS3, PIGU, VPREB1, PNPT1, MTRR, NHERF2, FBXW7, PIK3AP1, POLM, TLCD4, TRIM47, TCERG1L, OSCAR, ZNF827, MCTS1, TSPAN9, CCT5, GBP5, F2RL3,
ADGRA2, AEBP1, HNRNPU, CD9, TRAPPC10, KLHL6, RPL7L1, ARVCF, MEMO1, ETV5, NOLC1, TMSB4Y, SMNDC1, SMAD1, VGF, PDLIM1, SLX9, EMP2, NXPE3, CALML6, HSPA4, SETDB2, TMEM62, COL5A1, PRAME,
POLR3H, ZBTB2, PSMD9, FERMT2, TLE2, PSMB2, GPR162, SMARCA5, EXOSC2, GK5, IL7R, FBL, KPNA3, CHORDC1, HNRNPF, CCDC183, SLC16A6, KCNJ2, ENO2, SSRP1, STK38, SPEG, GLS2, ARF3, CDCA7L,
ZNF75A, CEP85, DDX54, SEPTIN8, CSNK2A2, FTSJ3, GHDC, SUPT16H, OPALIN, ERCC6L, TFRC, TTC7A, CCT4, PAQR6, STARD7, RRP7A, ZC3H7A, CIB1, BANF1, SLC17A9, BCL6B, FBXO31, PPIH, QTRT2, UCK2,
TMEM243, PHF14, PTGFR, MRPS35, ITGA6, PDE4A, UBE2L3, ZC3HC1, VPS37B, EIF2B1, DGKB, KIF14, ALDH18A1, PRKD2, ACTR8, KDM5D, GLI3, RANBP1, FPGT-TNNI3K, KDM5B, GNPDA1, HARS1, KAT2A, MDM2, RCL1,
HELLS, COL11A2, YWHAH, GPX7, VWCE, ANO3, HNRNPK, CERS4, CNTF, PPP6R3, PKN3, ARFGAP1, RIPOR1, COA7, LAMTOR2, SLC25A30, GPIHBP1, NEDD4L, MUC20, UTY, RB1, DDX23, SHCBP1, ZNF595, LFNG,
UMPS, USP42, HHLA2, YBX1, ZMPSTE24, MRPS25, NOP56, NOP9, DOCK10, SUCLG1, FEN1, PRUNE2, CIAO3, LAIR1, MRPS7, C12orf43, DLL4, SCN4A, RHOH, FECH, KIAA0040, CGB5, PRKRIP1, DCAF12, SEC23IP,
ZDHHC5, TOR1B, TRMT10C, MSL3B, RRM1, LYZ, YTHDF1, CCNE2, SLC6A6, UBAP2, TFIP11, TMEM70, RP9, RASGRP2, CHCHD4, MRPL35, PSMD2, N4BP3, AFG2A, OCRL, ARF1, CEP104, PRPF38A, PLK3, SYNGAP1,
EIF4A1, ZFY, SETD3, TSPEAR, STT3B, PPA1, OTUD3, DHCR7, APOBEC3C, XPO4, WNT9A, AKAP11, FOXO6, LMNB1, MBD1, HR, FLCN, ERO1B, OPN3, IMMT, ZNF772, RASL10B, MIURF, TTI1, RFK,
ZNF107, NXPH3, PTPRF, DNAJC11, NAPEPLD, PCDHB11, CCZ1B, GNAI3, WDR77, RAB20, SLC5A3, MRPL12, YKT6, IPO11, LANCL2, TCP1, WIPF1, BAG5, GALNT14, MRPS5, ADPRHL1, TOP1, ADGRB2, INTS4, SUGT1,
XPO5, BICD2, TAFA5, CCT8, SELENOI, USP38, PIK3CG, ANAPC7, DDB1, DNAAF3, POLR1B, APOBEC3G, AK1, KIF23, PALD1, UBE2G1, NUDT5, UQCC2, GPRC5B, GGCT, RRM2, CHST12, RABL3, PFDN6, CASK,
AKAP12, AHSA1, RRS1, C12orf75, CHI3L2, PPP2R2A, CMTM8, GTF3C6, PRXL2C, DISC1, KPNA2, LRRC53, PER2, GRWD1, AARD, MAIP1, JPT1, AK8, RRP36, LATS2, PDGFRA, ZBTB21, ESPL1, GDPD5, KREMEN2,
LIMA1, ZNF443, PGAM4, NUP58, NYNRIN, DUSP16, LZTS3, DNMBP, SAFB, DHDDS, GCNT1, RNF4, ATP5F1A, DNPH1, BTAF1, AVL9, PGBD5, COPS3, IARS2, CAMKV, GAS7, DECR2, BCAT2, C1GALT1, VASP,
PDE12, MIER1, ZDHHC23, AIRIM, ZNF274, ERO1A, MON1A, PITHD1, NIBAN3, MFNG, PCSK7, PAG1, USP14, DTWD2, RRN3, TMEM255B, SLC35E3, ISM1, EXOSC9, ATP10D, UMAD1, NAPRT, TRIB1, KARS1, RPUSD2,
DHX9, HLA-DRB1, TSLIG3A, FOXP1, PSMD3, CCNJ, RAD51D, PDE4B, GSTM4, IDE, ATP8B2, RABEPK, SNRPC, KCNS3, NAT10, URGCP, BAHCC1, NEK2, TBL1Y, SOD2, TRAPPC8, TAF8, RAD23B, PMM2, SUCLA2,
LACTB, GPR155, SPRED2, MYO1E, TSPAN33, FASTKD4, PRIM2, GTF2A1, ARHGEF39, PUS1, HERC5, CIAO1, TRIM14, ABCG1, HBEGF, INO80C, PTPRE, ZPR1, ZNF511, MYCBP2, SART3, CD38, ABCB4, NFKBIB, TBC1D4,
PUS7L, ZNF831, GCH1, EIF5AL1, PSMA5, GBE1, CDC27, EPDR1, TRPM2, CHTOP, RUVBL1, CCDC88C, SND1, DNAAF5, CMTM7, HAUS7, CRY1, HS6ST1, POLR3K, ELOVL2, PLCG1, USP48, EIF4A3, CYP27B1, ETF1,
PSMB3, BUB1B, OXCT1, PLEKHA4, ABCF2, ULBP3, POLE3, RANGRF, MKRN3, AURKA, FNBP1, RGS16, RBM26, CLEC14A, KANK3, MCF2L2, TRMU, PSMA2, PTEN, PM20D1, RBM38, MYO5C, SDHA, PPP1CC, TNFRSF14,
ATP6V0A2, SPRTN, MRM2, C3orf62, SPRING1, NADK, HLA-DRB3, SRSF1, SLC2A8, POMGNT2, HNRNPAB, S1PR3, GFM1, NLGN2, CCDC78, SIRAL1, TNNI3, MPP2, LYAR, RAB11FIP5, DCTPP1, ATAD3B, AIFM1, LAMB1, GPR18,
YWHAB, EIF2B5, ARRB1, ENOPH1, F12, ZNF540, NME1, JADE2, ZNF512B, TTC27, DPF1, SRSF2, TERF2, RIDA, NSUN2, CDC37, DNAH11, UTP11, NOP14, PYDC1, SRPK2, CUL1, RRP12, RNFT2, MGAT4A,
PLAC1, PERCC1, CLTC, GAS6, BLVRA, NAV1, GTF3C4, PRR5, COL9A3, SMN1, TMEM183A, NDUFAB1, MFSD2A, CRCP, NR3C2, HSPA8, HSPA9, RAPGEF6, SRSF4, CD79B, PHYH, EPOP, RTN4IP1, ATXN1L, POLR1H,
HSP90AB1, LTV1, HYOU1, IPO5, HSPD1, STYX, PPIF, USP9Y, BOLA3, MAP2K3, H1-0, SH2D4B, LAS1L, RGS8, MRPL37, CACNA2D3, SLC25A19, PIK3R3, KCTD17, AQP6, WDR4, GNL1, DMPK, PTPRN2, PDXP,
WDR59, CLIC1, CDK11B, PANK4, ZNF280B, COLEC12, PPP1R18, NUP50, SHQ1, TMCC3, FA2H, MRTO4, CCRL2, MAP7D3, DHX16, UBQLN4, DFFB, KPNA1, PPFIA3, PPME1, LLGL1, PDSS1, MPV17L2, TOMM40, C1QBP,
ZNF587, POLR3B, STIP1, ABCF1, DDX55, SUPV3L1, NGLY1, POMT1, DBNL, TIMM22, LTBP4, FBXO33, GNG7, GATAD2A, SUMO2, VTI1A, COG2, PPTC7, NPY, RCSD1, IVNS1ABP, ZNG1A, RIMKLB, SRC, FBXO10,
THUMPD1, TMEM63C, PARP1, NPR2, C19orf53, ZNF267, MED12, SCML2, HDGF, ELMO1, POLR3G, METRN, SCO1, SP4, RTN2, PEBP1, FANCD2, ZNF185, MYLK, SNRPB2, CHAF1B, ARSK, LMNB2, MYBPH, QRSL1,
HADHB, KPNB1, RABGAP1L, PSMA7, ASAP1, SYNCRIP, CBFA2T3, PUM3, MTHFD1L, KDM1A, SRP68, KMT5A, TRIM26, WDR36, DDHD2, TRA2B, MYO18B, LMAN1, RGS9BP, SRRM5, RPF2, DIP2C, NLRC5, CEP250, AQP5,
COMTD1, ESR1, PRPF4, FAM241A, TXNDC17, CORO6, SPATA13, MMS19, SNTB2, SLC1A3, PSMC3, SUN1, FUS, KIF1C, DLL3, BIRC5, CTCF, BMAL2, DOK7, YARS2, KLHL7, PCBP4, SPATA31A7, KLHL18, CBX4,
CSTF2, IFIT1, RHPN1, JADE1, MSX1, GABRR2, UBA6, TCHP, CTIF, UTP4, AP1S1, REEP2, KDM8, TWNK, TIMM17A, DOK3, WDR12, PAPPA, SEC14L3, CD2AP, NIP7, ELAVL1, HLTF, GATB, RPUSD4,
MED4, KNOP1, KIAA1586, GPER1, MCL1, TTYH2, SATB2, PRMT1, ADAM8, NCEH1, PCOLCE2, GGA2, ATP13A2, PALS2, ABHD6, TOE1, POLR1G, LRRC14B, EIF3B, VAV1, SLC25A32, TNFRSF21, PPP5C, OGDH, COASY,
YARS1, ATXN7L3, PLEKHA8, RRBP1, CDC123, LDLR, TUBB8B, PFKM, UBE2G2, NAAA, RAG2, CRAMP1, TIMM50, GEMIN5, CDC20, XPO6, GPRIN1, RNF169, CD58, DUXA, GYG1, MCTP2, GRPEL1, ELOA, GNB1L,
ALDH4A1, GCSH, SBNO1, HDAC3, OTUD4, PIM2, RUVBL2, MARCHF3, MSR1, SDE2, NBPF10, DHX33, USP37, MTHFD1, SMG5, USP25, EIF2AK1, ATP2A3, RACGAP1, NUP85, STX4, ENO1, GLTP, U2AF1, PWWP3A,
CECR2, XXYLT1, PPM1F, HNRNPD, ADAMTS7

Gene set: GSE169152 5 V 0 IBRUTINIB HUMAN
Study: GSE169152
